BRD-K13754152
Homo sapiens, Harmonizome dataset LINCS L1000 CMAP Chemical Perturbation Consensus Signatures

Set type: small molecule perturbation
Association: gene-small molecule associations by differential expression of gene following small molecule perturbation
Measurement: gene expression by L1000 assay

Increased expression (258):
BCLAF1 GSE1 NUP62 HSP90B2P USP10 RBM25 MDN1 WDR59 PRCC OBSL1 ITGB5 SUPT16H TSC2 PLXNA1 STK25 MECP2 MAP3K4 PPP2R1B RANBP2 FAM193B CBX5 CENPT HNRNPA2B1 ADD2 KLHL3
SIN3B CRMP1 MAPK1IP1L PRR14L SF3B4 NUP153 CTPS1 RAF1 STEAP3 RASA1 CFTR NRXN3 DDX41 TGFB1 SPG7 ARID1A KRTAP5-9 CHERP TMEM120B ZCCHC14 UPF1 SNHG3 DHX16 MEN1 PIP4K2B
IMMT MYH4 COL1A1 OTUD4 SETD1B PKD1 SGSM2 BACE1 NUCLEOLIN SON RBFOX2 SLC22A3 MAP3K11 NF1 BAG6 HNRNPM EHMT2 SUSD6 ATP1A1 TROAP CBX1 MPRIP PNPLA6 AUTS2 PLCB4
HNRNPH3 PNISR LPO FAM131B FOXI1 MAP3K9 SART1 RBM26 DENND4B DPP3 PKM SH2B1 ZNF638 ENG RFX7 ANP32E TGOLN2 STX6 IFNA2 LRP5 VAC14 KDM1A GRB14 TYK2 KIAA1549L
HABP2 ACIN1 RBM4B CAD AREL1 ATG4B FBXW2 CYP3A7 AFAP1 OXTR METTL13 ZXDC NPLOC4 CPSF7 MBL2 COL5A1 C2orf68 POLDIP3 CEACAM6 CBS CHST3 SUN1 ZYX MAP3K5 MAPK7
RDH16 EIF4G2 CBR1 WIZ KPNA6 SF3B2 PASK HNRNPH1 MINK1 IGSF3 NISCH DDX17 WWP2 TATDN2 LUC7L3 AMT UBTF TERF1 SLC29A2 CSAD HDGF SNHG14 TCP10L3 LRRC31 YLPM1
UBAP2L SRRM1 NSUN5 MSH6 PTDSS1 SENP6 EDC4 SERBP1 PSME3 SEC14L1P1 BCOR USP27X PGS1 LRRC8B PLXNB2 SNRNP200 SCUBE3 EFCAB14 MZF1 DNMT1 PPME1 TFAP2A TAPBP UNC13B CNOT6
DCAF8 ELOA DNMT3B MBTPS1 SMR3A EPB41L5 TBC1D2B SH2D2A HSD11B2 COL7A1 MBD4 AGFG2 FBXW11 LARP4 RELA EP400 UBE2G1 KMT2B RPLP0 CLSTN2 ARSJ ARHGEF10L RAD54L2 XPO1 CAMSAP2
ZNF302 ARHGAP45 ARHGEF11 IKZF2 KLC1 RHBDF1 FOXM1 CACNA2D1 PGRMC2 ILF3 MAN2C1 TET3 NEUROD1 POU5F1P3 PARP1 NONO ARHGAP11A MED12 DNMT3A ATP6V0A4 FMR1 BMP1 FOCAD NCOR1 TWIST1
CYP2C19 PRPF8 ZFY TRA2B PWP2 PIAS3 GLG1 LRAT CRKL ZNF668 SNX13 SHROOM2 PRRC2B USP7 RPS6KA6 METTL16 TOPORS PCBP1 GALNT10 RBPJ ZCCHC2 PIEZO1 ATAT1 ASPHD1 API5
CAND2 KTN1 SSBP3 OPN1SW KATNIP LRP1 HECTD3 UBE2Z

Decreased expression (169):
RAB32, SAT1, RFC2, GTF3A, PRR34, ATF3, HRH2, MANF, ZMAT5, HS1BP3, ZNF91, ATOX1, DDOST, CFAP70, CASP4, LYL1, TUSC2, PARN, CETN2, PTN, FOS, DNAJC1, AVPI1, UQCR11, SNRPD2,
FIS1, ZNF430, VAMP8, COX7A2L, CHRNA2, GEMIN7, TSPAN31, SLC35D2, VPS11, TMEM62, ZNF593, ARHGAP15, BAG1, MORN1, PDIA2, BBOX1, SDF2L1, RTF2, PDE4D, IL1B, CCDC69, TAPBPL, THAP3, RABAC1, ARPC3,
SORD, ESPN, ESR2, WIPI1, HDAC4, TRMO, OTULINL, HEMK1, ING4, MRPS31, SLC50A1, AGAP2, HABP4, SIL1, AMOT, CHRNB1, ANKRD1, LSM2, PALLD, STON1, MRPL57, UPK3A, NR4A3, MRPL40, MAFF,
MADCAM1, SEC61B, CYB561D2, NRXN1, TPPP, PARD6A, METRN, IL33R, ABHD11, IGSF1, WASHC3, PLEKHA5, CD55, TWF2, SNCAIP, USP14, TYROBP, XPA, MIPEP, NME6, HAAO, EPM2A, NUBPL, APOO, WNT8B,
PRUNE2, RSAD2, UQCRQ, FER, USP20, FAM174C, LDHC, TESC, ELOB, SAP18, SPINK4, GPR4, MPI, NDUFAF3, SLC22A14, NEURL1, AIF1, FCER1G, GBX1, CDH22, AFF2, PKD2L1, YPEL1, PHYHIP, SSR4,
TMED3, PSPC1, LAMP5, SAXO6, GM2A, P2RY14, TUBD1, GATC, MED31, PGF, MRPS11, PSMB7, TSLIG2, TMBIM4, LAMTOR2, RPL36, FABP3, PDE1B, DES, NAALADL1, TNFRSF14, EFCAB6, TMEM160, ABHD14A, SPEF1,
RPL35, NT5C, CCR6, PRKACG, ZMYND10, NDUFAB1, LSM7, NHERF4, TCAP, RGS9, CTSS, ADCK2, ALG5, CREM, RAP1B, LMAN1L, CRADD, MRPS7, ZCWPW1
